Organism: Homo sapiens
Source: Enrichr library LINCS L1000 Chem Pert
Set type: genes differentially expressed after treatment with a drug or compound
Resource: https://clue.io/

Up-regulated or higher (69):
ABCA5 ABI2 AKAP13 ALDOB ANK2 APOE ARHGAP12 ARL4A ATP2B3 BLK BTD BZW1 C11orf71 CA3 CCDC177 CCDC59 CFLAR CLCNKB CNOT4 CYLD DDB2 DDX31 DMAC2L EDA EDEM3
EI24 ELAVL2 ELOVL6 ENC1 ERG FAM163A FBXO9 FOXC2 FUT1 GDF10 GNL3L H2BC4 IGHM ITGB3BP KIF18B LDAH LILRB3 LOXL1 NPR1 NR0B1 NR0B2 NR1H2 ODR4 P4HA2 PIH1D1
PKP3 PMM2 PRCP PTK2B RAC2 RAD50 SIGLEC8 SLC27A3 SPICE1 STXBP1 SYNGR3 SZRD1 TAF1A TAFAZZIN TCERG1 TRAPPC3 UBQLN2 ZNF821 ZNF862

Down-regulated or lower (47):
- CDO1 (cysteine dioxygenase type 1)
- PTPRF (protein tyrosine phosphatase receptor type F)
- NPRL3 (NPR3 like, GATOR1 complex subunit)
- KCNN2 (potassium calcium-activated channel subfamily N member 2)
- DSN1 (DSN1 component of MIS12 kinetochore complex)
- SYNRG (synergin gamma)
- POU4F3 (POU class 4 homeobox 3)
- WDR83OS (WD repeat domain 83 opposite strand)
- AKT1 (AKT serine/threonine kinase 1)
- NRXN2 (neurexin 2)
- CDKN2D (cyclin dependent kinase inhibitor 2D)
- DDR2 (discoidin domain receptor tyrosine kinase 2)
- SHC1 (SHC adaptor protein 1)
- ETF1 (eukaryotic translation termination factor 1)
- EIF5A (eukaryotic translation initiation factor 5A)
- DCAF8 (DDB1 and CUL4 associated factor 8)
- PRDM2 (PR/SET domain 2)
- DNAJC6 (DnaJ heat shock protein family (Hsp40) member C6)
- ARHGAP33 (Rho GTPase activating protein 33)
- NDUFS3 (NADH:ubiquinone oxidoreductase core subunit S3)
- ANAPC5 (anaphase promoting complex subunit 5)
- HBB (hemoglobin subunit beta)
- DLD (dihydrolipoamide dehydrogenase)
- EPHA3 (EPH receptor A3)
- CTSE (cathepsin E)
- ARMCX6 (armadillo repeat containing X-linked 6)
- CACNB1 (calcium voltage-gated channel auxiliary subunit beta 1)
- CRB1 (crumbs cell polarity complex component 1)
- POU4F2 (POU class 4 homeobox 2)
- COMT (catechol-O-methyltransferase)
- ARID3B (AT-rich interaction domain 3B)
- IFT81 (intraflagellar transport 81)
- TDRD3 (tudor domain containing 3)
- RPL23AP7 (ribosomal protein L23a pseudogene 7)
- EBP (EBP cholestenol delta-isomerase)
- CD27 (CD27 molecule)
- AP1S1 (adaptor related protein complex 1 subunit sigma 1)
- ATP8B2 (ATPase phospholipid transporting 8B2)
- CDC42BPA (CDC42 binding protein kinase alpha)
- PEBP1 (phosphatidylethanolamine binding protein 1)
- HFE (homeostatic iron regulator)
- ASAP3 (ArfGAP with SH3 domain, ankyrin repeat and PH domain 3)
- BLOC1S1 (biogenesis of lysosomal organelles complex 1 subunit 1)
- CREB1 (cAMP responsive element binding protein 1)
- COCH (cochlin)
- RADX (RPA1 related single stranded DNA binding protein, X-linked)
- FOXO3 (forkhead box O3)

Gene list: CPC006 A375 24H-l-sulforophane-10.0
